troglitazone-1657
Homo sapiens, Harmonizome dataset CMAP Signatures of Differentially Expressed Genes for Small Molecules

Set type: small molecule perturbation
Association: gene-small molecule associations by differential expression of gene following small molecule perturbation
Measurement: gene expression by microarray

Increased expression (99):
- ADM (adrenomedullin)
- AKR1C1 (aldo-keto reductase family 1 member C1)
- ALS2CL (ALS2 C-terminal like)
- AP1S1 (adaptor related protein complex 1 subunit sigma 1)
- AP5Z1 (adaptor related protein complex 5 subunit zeta 1)
- APBA3 (amyloid beta precursor protein binding family A member 3)
- APBB2 (amyloid beta precursor protein binding family B member 2)
- ARL3 (ARF like GTPase 3)
- ASPHD1 (aspartate beta-hydroxylase domain containing 1)
- ATF3 (activating transcription factor 3)
- BAX (BCL2 associated X, apoptosis regulator)
- BLVRA (biliverdin reductase A)
- BRD3OS (BRD3 opposite strand)
- CDC42BPA (CDC42 binding protein kinase alpha)
- CDK3 (cyclin dependent kinase 3)
- CFLAR (CASP8 and FADD like apoptosis regulator)
- COMT (catechol-O-methyltransferase)
- COPZ2 (coat protein complex I subunit zeta 2)
- CTSF (cathepsin F)
- DDIT3 (DNA damage inducible transcript 3)
- DNAJB9 (DnaJ heat shock protein family (Hsp40) member B9)
- EGR1 (early growth response 1)
- EML2 (EMAP like 2)
- EML3 (EMAP like 3)
- EMSY (EMSY transcriptional repressor, BRCA2 interacting)
- EPB41L4B (erythrocyte membrane protein band 4.1 like 4B)
- EPHB2 (EPH receptor B2)
- FBXL15 (F-box and leucine rich repeat protein 15)
- FCMR (Fc mu receptor)
- FILIP1L (filamin A interacting protein 1 like)
- FSCN1 (fascin actin-bundling protein 1)
- GUSBP3 (GUSB pseudogene 3)
- H2AC13 (H2A clustered histone 13)
- H3C2 (H3 clustered histone 2)
- HDAC11 (histone deacetylase 11)
- HLCS (holocarboxylase synthetase)
- HMOX1 (heme oxygenase 1)
- HOXB7 (homeobox B7)
- HSPA1L (heat shock protein family A (Hsp70) member 1 like)
- HSPA6 (heat shock protein family A (Hsp70) member 6)
- IL6ST (interleukin 6 cytokine family signal transducer)
- ITGA10 (integrin subunit alpha 10)
- JUN (Jun proto-oncogene, AP-1 transcription factor subunit)
- KCNMB3 (potassium calcium-activated channel subfamily M regulatory beta subunit 3)
- KCTD7 (potassium channel tetramerization domain containing 7)
- KLF2 (KLF transcription factor 2)
- KLF3 (KLF transcription factor 3)
- LILRA6 (leukocyte immunoglobulin like receptor A6)
- LMAN1 (lectin, mannose binding 1)
- MAFF (MAF bZIP transcription factor F)
- MARS1 (methionyl-tRNA synthetase 1)
- MECOM (MDS1 and EVI1 complex locus)
- MED14 (mediator complex subunit 14)
- MINDY3 (MINDY lysine 48 deubiquitinase 3)
- MYL4 (myosin light chain 4)
- NALF2 (NALCN channel auxiliary factor 2)
- NEK11 (NIMA related kinase 11)
- NF1 (neurofibromin 1)
- NLRX1 (NLR family member X1)
- OR7E156P (olfactory receptor family 7 subfamily E member 156 pseudogene)
- ORAI2 (ORAI calcium release-activated calcium modulator 2)
- PARD6B (par-6 family cell polarity regulator beta)
- PAWR (pro-apoptotic WT1 regulator)
- PGAP1 (post-GPI attachment to proteins inositol deacylase 1)
- PIP4K2B (phosphatidylinositol-5-phosphate 4-kinase type 2 beta)
- PIP5K1A (phosphatidylinositol-4-phosphate 5-kinase type 1 alpha)
- PLCD1 (phospholipase C delta 1)
- POFUT1 (protein O-fucosyltransferase 1)
- PPP2R3A (protein phosphatase 2 regulatory subunit B''alpha)
- PPP3R1 (protein phosphatase 3 regulatory subunit B, alpha)
- PRODH (proline dehydrogenase 1)
- PSEN2 (presenilin 2)
- PTCH1 (patched 1)
- RBM5 (RNA binding motif protein 5)
- RNASEH2B (ribonuclease H2 subunit B)
- RNF208 (ring finger protein 208)
- ROCK2 (Rho associated coiled-coil containing protein kinase 2)
- RPL13P5 (ribosomal protein L13 pseudogene 5)
- SAFB2 (scaffold attachment factor B2)
- SENP7 (SUMO specific peptidase 7)
- SFI1 (SFI1 centrin binding protein)
- SIK3 (SIK family kinase 3)
- SLC1A4 (solute carrier family 1 member 4)
- SLC22A17 (solute carrier family 22 member 17)
- SLC35D2 (solute carrier family 35 member D2)
- SLC7A11 (solute carrier family 7 member 11)
- SPSB3 (splA/ryanodine receptor domain and SOCS box containing 3)
- SREBF2 (sterol regulatory element binding transcription factor 2)
- TAOK1 (TAO kinase 1)
- TDRD1 (tudor domain containing 1)
- TNFRSF10B (TNF receptor superfamily member 10b)
- TSPAN9 (tetraspanin 9)
- VAV2 (vav guanine nucleotide exchange factor 2)
- VGF (VGF nerve growth factor inducible)
- ZBTB7A (zinc finger and BTB domain containing 7A)
- ZFHX2 (zinc finger homeobox 2)
- ZNF423 (zinc finger protein 423)
- ZNF592 (zinc finger protein 592)
- ZNF816 (zinc finger protein 816)

Decreased expression (98):
MYO19, PRMT7, ACADSB, FLJ22184, BAGE, ACVR2A, C1orf159, PHLPP1, ELP3, PTPRG, TUBA3D, FURIN, TNRC6B, IPO8, ZNF205, TMEM183A, SLC12A8, ZNF813, USP36, PYCR3, CYP20A1, POMGNT1, RPS6KA4, PLA2G15, SEMA4D,
CEP97, B4GALNT1, PARG, ACOT8, IRF2BP1, CUEDC1, FBXL6, ITGA5, ZFAND3, CEBPA, TUT1, NPFFR1, MAST3, TRAPPC14, TUBA3C, FOCAD, METTL16, ACAD10, EPN2, PIK3R2, PGGT1B, ADGRE5, ACSF2, FSTL3, RUSF1,
MORC3, SFT2D2, ITPRID2, PIN1, ALPK1, ZNF250, GPR87, SLC36A1, CCDC186, NUP42, ITGA2, ENO2, ANAPC10, FOXRED2, CEP72, SLC25A28, S100A4, LRRC61, FOXI1, SEMA4A, MED15, DENND4B, SCUBE2, TWF2, ENTPD5,
VASP, CDKL3, PLEKHG6, MYL5, FKBP10, AGPAT3, TRPM4, PTPN9, CRYBG3, RBL1, MXD3, IL15RA, MITF, SKA1, CIDEC, USB1, DENND4A, RWDD3, RRP9, TCTN1, USP18, RIPK4, WDR91
